Gene list: CPC006 MDST8 6H-np-001236-40.0
Species: Homo sapiens
Database: Enrichr library LINCS L1000 Chem Pert
Set type: genes differentially expressed after treatment with a drug or compound
Resource: https://clue.io/

Up-regulated or higher (71):
- AAK1 (AP2 associated kinase 1)
- AASS (aminoadipate-semialdehyde synthase)
- ACSBG1 (acyl-CoA synthetase bubblegum family member 1)
- ADAMTS8 (ADAM metallopeptidase with thrombospondin type 1 motif 8)
- ADCY7 (adenylate cyclase 7)
- ALDH3A2 (aldehyde dehydrogenase 3 family member A2)
- AOAH (acyloxyacyl hydrolase)
- ARF6 (ARF GTPase 6)
- ARHGAP35 (Rho GTPase activating protein 35)
- ATP6V0A1 (ATPase H+ transporting V0 subunit a1)
- CA12 (carbonic anhydrase 12)
- CAPN3 (calpain 3)
- CD207 (CD207 molecule)
- CDKN1B (cyclin dependent kinase inhibitor 1B)
- COPS7B (COP9 signalosome subunit 7B)
- COPS8 (COP9 signalosome subunit 8)
- CORO1A (coronin 1A)
- CPNE6 (copine 6)
- CRTC3 (CREB regulated transcription coactivator 3)
- CRY2 (cryptochrome circadian regulator 2)
- CYB561 (cytochrome b561)
- DKFZP434A062 (uncharacterized LOC26102)
- DR1 (down-regulator of transcription 1)
- DSG2 (desmoglein 2)
- DSP (desmoplakin)
- DTNA (dystrobrevin alpha)
- FERMT2 (FERM domain containing kindlin 2)
- FPGS (folylpolyglutamate synthase)
- FZD1 (frizzled class receptor 1)
- GABRR2 (gamma-aminobutyric acid type A receptor subunit rho2)
- GAD2 (glutamate decarboxylase 2)
- GPRASP3 (G protein-coupled receptor associated sorting protein family member 3)
- GZMH (granzyme H)
- HAVCR1 (hepatitis A virus cellular receptor 1)
- HEATR1 (HEAT repeat containing 1)
- HMBS (hydroxymethylbilane synthase)
- HNRNPUL2 (heterogeneous nuclear ribonucleoprotein U like 2)
- HYAL4 (hyaluronidase 4)
- IGFALS (insulin like growth factor binding protein acid labile subunit)
- IMPDH1 (inosine monophosphate dehydrogenase 1)
- JAKMIP2 (janus kinase and microtubule interacting protein 2)
- KDM4A (lysine demethylase 4A)
- KLK8 (kallikrein related peptidase 8)
- KSR1 (kinase suppressor of ras 1)
- LGALS8 (galectin 8)
- LONRF3 (LON peptidase N-terminal domain and ring finger 3)
- LRP2 (LDL receptor related protein 2)
- MELK (maternal embryonic leucine zipper kinase)
- MTMR7 (myotubularin related protein 7)
- NCR3 (natural cytotoxicity triggering receptor 3)
- NOTCH1 (notch receptor 1)
- NPHS1 (NPHS1 adhesion molecule, nephrin)
- NPHS2 (NPHS2 stomatin family member, podocin)
- NPR2 (natriuretic peptide receptor 2)
- NPRL3 (NPR3 like, GATOR1 complex subunit)
- NRG1 (neuregulin 1)
- PCMT1 (protein-L-isoaspartate (D-aspartate) O-methyltransferase)
- PDE3B (phosphodiesterase 3B)
- PIP4K2A (phosphatidylinositol-5-phosphate 4-kinase type 2 alpha)
- PTK2B (protein tyrosine kinase 2 beta)
- PTPRO (protein tyrosine phosphatase receptor type O)
- RINT1 (RAD50 interactor 1)
- RTN3 (reticulon 3)
- SLC25A4 (solute carrier family 25 member 4)
- SMC3 (structural maintenance of chromosomes 3)
- SOS2 (SOS Ras/Rho guanine nucleotide exchange factor 2)
- SYT11 (synaptotagmin 11)
- TRIM13 (tripartite motif containing 13)
- ULK2 (unc-51 like autophagy activating kinase 2)
- USP1 (ubiquitin specific peptidase 1)
- WWC2 (WW and C2 domain containing 2)

Down-regulated or lower (67):
- ARHGAP33 (Rho GTPase activating protein 33)
- ITM2B (integral membrane protein 2B)
- ZNF287 (zinc finger protein 287)
- AQP1 (aquaporin 1 (Colton blood group))
- TMCO1 (transmembrane and coiled-coil domains 1)
- CNOT3 (CCR4-NOT transcription complex subunit 3)
- CYP2A7P1 (cytochrome P450 family 2 subfamily A member 7 pseudogene 1)
- FMO2 (flavin containing dimethylaniline monoxygenase 2)
- APOD (apolipoprotein D)
- TMT1A (thiol methyltransferase 1A)
- INF2 (inverted formin 2)
- APOOL (apolipoprotein O like)
- ALAS1 (5'-aminolevulinate synthase 1)
- ACOX1 (acyl-CoA oxidase 1)
- APOC4 (apolipoprotein C4)
- NXT1 (nuclear transport factor 2 like export factor 1)
- EPS15 (epidermal growth factor receptor pathway substrate 15)
- KIF14 (kinesin family member 14)
- APBB2 (amyloid beta precursor protein binding family B member 2)
- ASH1L (ASH1 like histone lysine methyltransferase)
- ILF3 (interleukin enhancer binding factor 3)
- PDE4DIP (phosphodiesterase 4D interacting protein)
- FYN (FYN proto-oncogene, Src family tyrosine kinase)
- DNMT1 (DNA methyltransferase 1)
- BNIP3 (BCL2 interacting protein 3)
- BRD4 (bromodomain containing 4)
- DOT1L (DOT1 like histone lysine methyltransferase)
- MAN2B1 (mannosidase alpha class 2B member 1)
- DIPK2B (divergent protein kinase domain 2B)
- EID1 (EP300 interacting inhibitor of differentiation 1)
- CRYZ (crystallin zeta)
- SFRP1 (secreted frizzled related protein 1)
- REX1BD (required for excision 1-B domain containing)
- CALCRL (calcitonin receptor like receptor)
- CCHCR1 (coiled-coil alpha-helical rod protein 1)
- AKR1B1 (aldo-keto reductase family 1 member B)
- ART3 (ADP-ribosyltransferase 3 (inactive))
- DENR (density regulated re-initiation and release factor)
- ADAM28 (ADAM metallopeptidase domain 28)
- ASCC3 (activating signal cointegrator 1 complex subunit 3)
- AP1M2 (adaptor related protein complex 1 subunit mu 2)
- ATXN7L1 (ataxin 7 like 1)
- CLCNKB (chloride voltage-gated channel Kb)
- OXA1L (OXA1L mitochondrial inner membrane insertase)
- NIBAN1 (niban apoptosis regulator 1)
- CEP72 (centrosomal protein 72)
- IFI44L (interferon induced protein 44 like)
- H4C4 (H4 clustered histone 4)
- ASPN (asporin)
- GAR1 (GAR1 ribonucleoprotein)
- CNOT8 (CCR4-NOT transcription complex subunit 8)
- HBB (hemoglobin subunit beta)
- HNRNPAB (heterogeneous nuclear ribonucleoprotein A/B)
- LAMB4 (laminin subunit beta 4)
- ATXN2L (ataxin 2 like)
- IGFBP1 (insulin like growth factor binding protein 1)
- PRKACA (protein kinase cAMP-activated catalytic subunit alpha)
- KHSRP (KH-type splicing regulatory protein)
- NCK2 (NCK adaptor protein 2)
- ING1 (inhibitor of growth family member 1)
- WNT7A (Wnt family member 7A)
- ASGR2 (asialoglycoprotein receptor 2)
- PHC1 (polyhomeotic homolog 1)
- ITGA8 (integrin subunit alpha 8)
- ITGB3BP (integrin subunit beta 3 binding protein)
- CGREF1 (cell growth regulator with EF-hand domain 1)
- BRCA2 (BRCA2 DNA repair associated)
